Caffeine-93 mg/kg in Water-Rat-Heart-3d
Rattus norvegicus, Enrichr library DrugMatrix

Set type: genes differentially expressed in rat or human cells and tissues after a compound
Resource: https://ntp.niehs.nih.gov/drugmatrix/

Up-regulated or higher (255):
Abra, Acad8, Acadvl, Acsl1, Actn2, Adamts1, Adamts9, Adamtsl4, Adora3, Adprhl1, Ak3, Aldh6a1, Alpk3, Aoc3, Arrdc2, Asxl1, Atf3, Atp2b1, Atp5mc3, Baat, Bag3, Banf1, Bhlhe41, Btbd10, Btg2,
C1h19orf81, Capn15, Cavin1, Cavin3, Ccn2, Ccng1, Ccnt2, Cd36, Cd63, Cdadc1, Cdc42, Cdk19, Cdv3l1, Cebpd, Chd4, Clcn1, Clu, Coa5, Cog3, Col4a5, Col6a3, Cops9, Cox10, Cox8b, Cpd,
Cpeb4, Cpne3, Cpt1a, Cpt1b, Ctla2a, Ctnnal1, Cyp4b1, Dab2ip, Dapk1, Ddc, Ddx6, Decr1, Depp1, Dmac2, Dot1l, Dsp, Dusp2, Efr3a, Egln1, Ehd4, Eif4ebp1, Eif4g2, Eif5, Eln, Emc3,
Enc1, F3, Fam107a, Fam111a, Fgl2, Fhl1, Fitm1, Fkbp5, Folr1, Fth1, Furin, Gadd45a, Galnt2, Gda, Gfpt2, Ghdc, Gldc, Glod5, Golga4, Golga7, Gpcpd1, Gpihbp1, Gsta2, Hadh, Hadhb,
Hand1, Herpud1, Hip1, Hipk1, Hipk2, Hmga2, Hrc, Hrg, Hspa8, Hspb7, Hspb8, Idh3g, Ifrd1, Inhbe, Ivns1abp, Jade1, Kank1, Kcna2, Kcnk3, Kdelr1, Khdc4, Klf9, Lamb2, Lamp1, Ldb3,
Lmcd1, LOC100125365, LOC100910558, LOC120101643, LOC690109, Ltbp4, Lyve1, Maf1, Man1c1, Map1a, Marchf6, Mbtps1, Mdh1, Mdh2, Med1, Mfn2, Mgat3, Mgp, Mllt6, Mmp2, Mrpl17, Mrps5, Msl3, Mtus1, Mxd4,
Mybpc3, Myh9, Mylk3, Myo9b, Mypn, Nexn, Nfe2l1, Nisch, Nnt, Nol3, Nptxr, Nr1d2, Nsf, Obscn, Pabir1, Palm2akap2, Pccb, Pcmtd2, Pdcd6, Pdk4, Pdlim3, Pecr, Penk, Per1, Perp,
Pnpla2, Pola2, Popdc2, Ppfibp1, Ppp1cb, Ppp1r18, Ppp2r1b, Prodh1, Psmd11, Psmd2, Psme4, Ptp4a3, Ptpn11, Pxmp4, Rabl6, Rac1, Rai14, Rapgef5, Resf1, Retreg1, Rhot1, Rpl6, Rrad, Rtl8a, Sars1,
Scn4a, Scn7a, Secisbp2l, Serpini2, Sert1, Sertad1, Sesn1, Sf3b2, Slc25a4, Slc6a8, Slc7a6, Sorbs1, Spry1, Spsb1, Sptbn1, Srsf5, Stat3, Stt3b, Sult1a1, Dst, Synj2, Tacr1, Tcf4, Tcp11l2, Tfam,
Timp4, Tmcc2, Tmed2, Tmem252, Tmem65, Tmem82, Tnfrsf12a, Tnfsf12, Tnrc6a, Tns1, Tob2, Trim63, Trim72, Ttc13, Ttn, Txnip, Ube2b, Ube2g1, Ube2j2, Ubqln4, Ucp2, Use1, Usp2, Vdac2, Vegfa,
Vps51, Wbp1l, Wbp2, Xirp1, Zfp36

Down-regulated or lower (345):
Acaa2, Acadl, Acads, Acot13, Acta1, Acta2, Adam15, Aifm1, Akr1b1, Akt1, Alad, Alas1, Alas2, Alkbh3, Anapc11, Anxa5, Ap2m1, Apoo, Araf, Arhgap21, Arl6ip5, Arpc1a, Atp1b1, Atp5f1a, Atp5f1c,
Atp5f1d, Atp5mc2, Atp5mf, Atp5pb, Atp5po, Atp6v0e2, Atp6v1f, Babam2, Bckdhb, Bmal1, Bola3, Bud31, Bzw2, C1qbp, Ca14, Calm2, Calm3, Cav1, Cavin2, Ccl6, Cd74, Cdc5l, Cfl1, Cggbp1, Chchd3,
Chmp5, Chordc1, Churc1, Cidea, Cisd1, Cisd3, Ckm, Cope, Coq3, Cox14, Cox17, Cox5a, Cox6a2, Cox7a2l, Cox7b, Cr1l, Crat, Cryab, Cs, Cuta, Cycs, Dcn, Dhrs1, Dhrs11, Dlat,
Dlc1, Dnajc15, Dnpep, Doc2g, Dstn, Dus1l, Dync1li2, Dynll1, Echs1, Eci3, Eef1b2, Eef1g, Egln3, Ehd1, Eif2s1, Eif3h, Emc10, Esd, Etfb, Ezr, Fabp4, Fads3, Fam162a, Fam89b, Fblim1,
Fh, Fhl2, Fkbp1a, Fmc1, Fos, G0s2, Gfm1, Gja1, Gnb1, Grn, Gstp1, Guk1, Hacd1, Hcfc1r1, Hdip1, Hhatl, Hibadh, Higd2a, Hk1, Hltf, Hmgn3, Hopx, Hprt1, Hsbp1, Hsf1,
Hspa5, Hspb3, Hspb6, Hspe1, Ibsp, Id1, Id3, Ier2, Igfbp5, Inha, Iqsec2, Irf7, Itgb1bp2, Itm2c, Klf4, Pnp, Kmt2b, Krcc1, Lamtor2, Lamtor4, Ldha, Ldhal1, Ldhb, Lgals1, Lmod2,
LOC100910973, Lrpprc, Lsm5, Luc7l2, Lzts2, Manf, Mavs, Mccc1, Mcee, Micos10, Mif, Miga2, Mlip, Mmp14, Mmp15, Mpc1, Mrfap1, Mrpl14, Mrpl15, Mrpl16, Mrpl27, Mrpl28, Mrpl4, Mrpl41, Mrpl42,
Mrpl45, Mrps16, Mrps23, Mrps25, Mrps33, Mrps35, Mrps9, Msrb1, Mtmr6, Mtx2, Myl3, Nap1l4, Ndrg4, Ndufa10l1, Ndufa3, Ndufa5, Ndufb10, Ndufb11, Ndufb5, Ndufb7, Ndufb8, Ndufs2, Ndufs6, Ndufv2, Nid2,
Nlgn2, Nme2, Nop10, Nrep, Ntmt1, Ola1, Ostf1, Pacc1, Park7, Pdcd6ip, Pdia3, Pdrg1, Pfdn1, Pgam1, Pgk1, Phlda1, Phpt1, Pitpnb, Pkdcc, Plk2, Plpp7, Pls3, Plxnd1, Pmvk, Pnrc1,
Pofut2, Poglut3, Polr2f, Ppa1, Ppif, Ppp1r14c, Prdx2, Prpf6, Prph, Psma4, Psmb3, Psmc2, Psme1, Psme2, Ptcd3, Tep1, Pts, Pxmp2, Rab11a, Rab29, Rack1, Ramp2, Ran, Rangrf, Rbbp7,
Rbpms2, Retsat, RGD1561181, RGD1565157, Rheb, Rnf10, Rnf7, Rnpep, Rpl10, Rpl10a, Rpl12, Rpl23, Rpl29, Rpl32, Rpl35a, Rpl39, Rps11, Rps15, Rps17, Rps19, Rps3a, Rps6, Rps8, Rpsa, RT1-Da,
S100a1, Samm50, Scp2, Sdcbp, Sdhb, Sdhd, Sec31a, Selenof, Selenow, Sh3bgr, Slc16a1, Slc25a3, Slc35f5, Slc38a2, Smpd1, Snapin, Snrnp27, Snw1, Sod1, Sod2, Sorbs2, Sox18, Sox4, Sparc, Spink8,
Stmn1, Sub1, Swi5, Tbca, Tcp1, Tfrc, Timm10, Timm13, Timm17a, Tjp1, Tle5, Tmed7, Tmed9, Tmem126a, Tmem134, Tmem14c, Tmem256, Tmem38a, Tmem50a, Tmpo, Tnni3, Tnni3k, Tpd52l1, Tpm1, Tppp3,
Trex1, Tuba1b, Tubb4b, Tubb5, Txn1, Unc5a, Uqcrh, Urod, Uso1, Vdac3, Vegfb, Vim, Wdr83os, Wsb2, Yaf2, Ywhah, Zfand6, Zfp330, Zfp36l1, Zfx
